LJP005 HT29 24H-pelitinib-3.33
Homo sapiens, Enrichr library LINCS L1000 Chem Pert

Set type: genes differentially expressed after treatment with a drug or compound
Resource: https://clue.io/

Up-regulated or higher (39):
- AARS1 (alanyl-tRNA synthetase 1)
- AGR2 (anterior gradient 2, protein disulphide isomerase family member)
- AQP3 (aquaporin 3 (Gill blood group))
- ASNS (asparagine synthetase (glutamine-hydrolyzing))
- ATP1A1 (ATPase Na+/K+ transporting subunit alpha 1)
- BIN1 (bridging integrator 1)
- CCDC92 (coiled-coil domain containing 92)
- CDK19 (cyclin dependent kinase 19)
- CEBPB (CCAAT enhancer binding protein beta)
- DDIT4 (DNA damage inducible transcript 4)
- HERC6 (HECT and RLD domain containing E3 ubiquitin protein ligase family member 6)
- HMOX1 (heme oxygenase 1)
- HTATIP2 (HIV-1 Tat interactive protein 2)
- IFI44 (interferon induced protein 44)
- IFI44L (interferon induced protein 44 like)
- IFI6 (interferon alpha inducible protein 6)
- ISG15 (ISG15 ubiquitin like modifier)
- KYNU (kynureninase)
- LGALS1 (galectin 1)
- MX1 (MX dynamin like GTPase 1)
- MX2 (MX dynamin like GTPase 2)
- MYO6 (myosin VI)
- NNMT (nicotinamide N-methyltransferase)
- NQO1 (NAD(P)H quinone dehydrogenase 1)
- NRGN (neurogranin)
- NTS (neurotensin)
- PDZK1 (PDZ domain containing 1)
- PFKP (phosphofructokinase, platelet)
- PHGDH (phosphoglycerate dehydrogenase)
- PSAT1 (phosphoserine aminotransferase 1)
- PSPH (phosphoserine phosphatase)
- SCYL3 (SCY1 like pseudokinase 3)
- SLC38A1 (solute carrier family 38 member 1)
- SLC67A1 (solute carrier family 67 member 1)
- SLC7A11 (solute carrier family 7 member 11)
- SOX9 (SRY-box transcription factor 9)
- TARP (TCR gamma alternate reading frame protein)
- TRIB3 (tribbles pseudokinase 3)
- UGDH (UDP-glucose 6-dehydrogenase)

Down-regulated or lower (61):
- ADIRF (adipogenesis regulatory factor)
- SLC29A1 (solute carrier family 29 member 1 (Augustine blood group))
- ID3 (inhibitor of DNA binding 3)
- CD44 (CD44 molecule (IN blood group))
- INSIG1 (insulin induced gene 1)
- SSBP2 (single stranded DNA binding protein 2)
- COL6A1 (collagen type VI alpha 1 chain)
- LOXL1 (lysyl oxidase like 1)
- EDEM1 (ER degradation enhancing alpha-mannosidase like protein 1)
- PTGIS (prostaglandin I2 synthase)
- USP6NL (USP6 N-terminal like)
- MGP (matrix Gla protein)
- CAV2 (caveolin 2)
- MCM2 (minichromosome maintenance complex component 2)
- C7 (complement C7)
- HHEX (hematopoietically expressed homeobox)
- PEG10 (paternally expressed 10)
- FABP4 (fatty acid binding protein 4)
- GATA2 (GATA binding protein 2)
- RARRES2 (retinoic acid receptor responder 2)
- PTGS2 (prostaglandin-endoperoxide synthase 2)
- SQLE (squalene epoxidase)
- TCF4 (transcription factor 4)
- BCL2 (BCL2 apoptosis regulator)
- ST3GAL5 (ST3 beta-galactoside alpha-2,3-sialyltransferase 5)
- TMEM45A (transmembrane protein 45A)
- CPB1 (carboxypeptidase B1)
- CD200 (CD200 molecule)
- TNS3 (tensin 3)
- PLAT (plasminogen activator, tissue type)
- IGFBP5 (insulin like growth factor binding protein 5)
- ADRB2 (adrenoceptor beta 2)
- PALMD (palmdelphin)
- EIF4A1 (eukaryotic translation initiation factor 4A1)
- CCN2 (cellular communication network factor 2)
- NCK1 (NCK adaptor protein 1)
- FBN1 (fibrillin 1)
- RGS5 (regulator of G protein signaling 5)
- FRY (FRY microtubule binding protein)
- FZD6 (frizzled class receptor 6)
- MTSS1 (MTSS I-BAR domain containing 1)
- GINS2 (GINS complex subunit 2)
- SC5D (sterol-C5-desaturase)
- MSMO1 (methylsterol monooxygenase 1)
- MXRA5 (matrix remodeling associated 5)
- CCN3 (cellular communication network factor 3)
- RGCC (regulator of cell cycle)
- ADH1B (alcohol dehydrogenase 1B (class I), beta polypeptide)
- NOLC1 (nucleolar and coiled-body phosphoprotein 1)
- AEBP1 (AE binding protein 1)
- EFEMP1 (EGF-like fibulin extracellular matrix protein 1)
- XIST (X inactive specific transcript)
- IDI1 (isopentenyl-diphosphate delta isomerase 1)
- MME (membrane metalloendopeptidase)
- DTX4 (deltex E3 ubiquitin ligase 4)
- G0S2 (G0/G1 switch 2)
- H2AZ2 (H2A.Z variant histone 2)
- SFRP4 (secreted frizzled related protein 4)
- MSH6 (mutS homolog 6)
- CD59 (CD59 molecule (CD59 blood group))
- ABCC5 (ATP binding cassette subfamily C member 5)
